Experiment: lncRNA097790 experiment 263
Species: Mus musculus
Database: LncRNA2Target, expression changes after lncRNA knockdown or overexpression

Genes that go up (74):
1700001G17Rik, 1700042D02Rik, 4932702P03Rik, A930032L01Rik, Acd, Ace2, Aco2, Aig1, Aldh1b1, Alg13, Azgp1, Cbx1, Cdh3, Cel, Clpb, Coasy, Cobl, Creb1, Cs, Dhx30, Diablo, Dnaja3, Fnbp1l, Ftsj1, Gcfc2,
Gemin5, Gm11865, Gm12035, Gm13414, Gm15191, Gm16017, Gm16191, Gm16796, Gm18340, Gm18730, Gm24105, Gm4936, Gm8838, Gm9278, Gpt2, Htr5a, Intu, Isca2, Larp1b, Lrig3, Mettl13, Mipep, Mir5128, Mir6962, Mrpl38,
Nars2, Nek1, Nemp1, Nsd1, P2rx3, Phka2, Phkb, Pomt1, Pxt1, Rbmx, Rell1, Rnase12, Rwdd3, Sco2, Slc24a4, Snhg12, Spout1, Tango6, Timm17b, Ublcp1, Usp44, Vdac1, Vmn2r97, Wee1

Genes that go down (65):
Emilin1 Grap Spats2 Malt1 Marchf8 Glmp Il1rap Irgm1 Dnase1l1 Rc3h2 Clec5a Hcls1 Dpp7 Neurl3 Arl15 Kansl3 Zfand5 Extl2 Slc25a44 Gm4482 Sertad1 Rasa1 Ikbke Ptpro Gm47692
Rab8b Mindy1 Ighv1-70 Btbd6 Atp6v1g2 Gm2962 Naip2 Aopep 1700012I11Rik Slfn8 Cast Stk17b Ccny Ctif 4930597L12Rik Casp7 Spred1 Tmlhe Gm9504 Cmpk2 Trim30b Rbm6-ps2 Tmem40 F830208F22Rik Tm4sf1
Ifi27 Atp6v1d Casp4 Trank1 Capn2 Wnt3 Tmem123 Gm13889 Actn4 Clec2l Map2k3 Cd300c2 Adgrg1 Trub2 Arhgef7
